Gene set: Erdafitinib _LoVo
Species: Homo sapiens
Database: Harmonizome dataset Tahoe Therapeutics Tahoe 100M Perturbation Atlas
Description: Erdafitinib perturbation in LoVo cell line (Tahoe Therapeutics)
Set type: drug perturbation
Association: gene-drug perturbation associations by differential expression of gene following drug perturbation
Measurement: gene expression by RNA-seq

Increased expression (100):
HSP90AB1 LDHA HSP90AA1 KRT18 EEF1A1 CD55 RPS12 EEF2 ITPRID2 HSPA8 HSP90B1 HNRNPA1 ASPH MYH9 LMO7 RPL3 DSPP EIF4G1 MYO5B DST NDRG1 CANX RPL4 MPRIP EIF4G2
EEF1G NPM1 RPS17 TPM3 SQSTM1 CEACAM5 ENO1 TMED2 EGFR SFTPA2 SPTAN1 SET SRRM2 PLOD2 SLTM HSPD1 SPTBN1 ZSWIM6 CALR PPP1R15A PDZD8 NAB1 INTS6 LOC105378220 UTRN
RPL7 MYO1E ARRDC3 FTH1 ERRFI1 HNRNPA2B1 ALCAM KRT8 F3 RPS7 CXCL8 DNAJA1 LPP RPS27 IPO7 RPS2 PARD3B LOC112694756 APLP2 RPS18 DYNC1H1 PGM3 LRRC23 WWOX BNIP3L
PHLDA1 ERO1A MCL1 HIVEP2 ITGA2 GOLGB1 KLF5 WNK1 CRIM1 MORF4L2 NIBAN1 FAT1 KTN1 DDX5 PDIA6 RPS3A CCSER1 MLEC AKAP12 DNAJC5 RND3 DOCK1 RIMKLB ATP2B1 ANXA1

Decreased expression (100):
- EPS8 (EGFR pathway substrate 8, signaling adaptor)
- TPT1 (tumor protein, translationally-controlled 1)
- GAPDH (glyceraldehyde-3-phosphate dehydrogenase)
- PTMA (prothymosin alpha)
- RPS6 (ribosomal protein S6)
- THSD4 (thrombospondin type 1 domain containing 4)
- MDM2 (MDM2 proto-oncogene)
- TMSB10 (thymosin beta 10)
- CALB1 (calbindin 1)
- ACTG1 (actin gamma 1)
- PABPC1 (poly(A) binding protein cytoplasmic 1)
- RPLP0 (ribosomal protein lateral stalk subunit P0)
- FLNB (filamin B)
- GPRC5A (G protein-coupled receptor class C group 5 member A)
- PLAC8 (placenta associated 8)
- RPS24 (ribosomal protein S24)
- PTPRK (protein tyrosine phosphatase receptor type K)
- RPL35A (ribosomal protein L35a)
- RPS23 (ribosomal protein S23)
- MSI2 (musashi RNA binding protein 2)
- SLCO1B3 (solute carrier organic anion transporter family member 1B3)
- ITGA6 (integrin subunit alpha 6)
- PTPRR (protein tyrosine phosphatase receptor type R)
- POTEF (POTE ankyrin domain family member F)
- GARS1 (glycyl-tRNA synthetase 1)
- RPL13A (ribosomal protein L13a)
- VCL (vinculin)
- TRIM2 (tripartite motif containing 2)
- TAF1D (TATA-box binding protein associated factor, RNA polymerase I subunit D)
- RPL19 (ribosomal protein L19)
- MYOF (myoferlin)
- RBM25 (RNA binding motif protein 25)
- RPLP2 (ribosomal protein lateral stalk subunit P2)
- RPS21 (ribosomal protein S21)
- SLC7A11 (solute carrier family 7 member 11)
- RPS13 (ribosomal protein S13)
- RPS29 (ribosomal protein S29)
- RAP1B (RAP1B, member of RAS oncogene family)
- RPL9 (ribosomal protein L9)
- TBC1D8 (TBC1 domain family member 8)
- TBL1XR1 (TBL1X/Y related 1)
- P3H2 (prolyl 3-hydroxylase 2)
- RPS3 (ribosomal protein S3)
- GDF15 (growth differentiation factor 15)
- MON2 (MON2 regulator of endosome-to-Golgi trafficking)
- GOLGA4 (golgin A4)
- RPS25 (ribosomal protein S25)
- ETNK1 (ethanolamine kinase 1)
- PKP2 (plakophilin 2)
- RPL28 (ribosomal protein L28)
- RPL27A (ribosomal protein L27a)
- SETD5 (SET domain containing 5)
- FOXO1 (forkhead box O1)
- RPS16 (ribosomal protein S16)
- HLA-B (major histocompatibility complex, class I, B)
- PRSS3 (serine protease 3)
- CCNI (cyclin I)
- ANKRD17 (ankyrin repeat domain 17)
- ASNS (asparagine synthetase (glutamine-hydrolyzing))
- NUCKS1 (nuclear casein kinase and cyclin dependent kinase substrate 1)
- S100A6 (S100 calcium binding protein A6)
- RPL34 (ribosomal protein L34)
- RHPN2 (rhophilin Rho GTPase binding protein 2)
- TCF12 (transcription factor 12)
- RBPJ (recombination signal binding protein for immunoglobulin kappa J region)
- VDAC1 (voltage dependent anion channel 1)
- PTPRG (protein tyrosine phosphatase receptor type G)
- RPS11 (ribosomal protein S11)
- NKTR (natural killer cell triggering receptor)
- FOXP1 (forkhead box P1)
- CSTPP1 (centriolar satellite-associated tubulin polyglutamylase complex regulator 1)
- PCDHB16 (protocadherin beta 16)
- NCOR1 (nuclear receptor corepressor 1)
- USP3 (ubiquitin specific peptidase 3)
- GMDS (GDP-mannose 4,6-dehydratase)
- THOC2 (THO complex subunit 2)
- CLDN4 (claudin 4)
- RPL5 (ribosomal protein L5)
- PNISR (PNN interacting serine and arginine rich protein)
- FGD4 (FYVE, RhoGEF and PH domain containing 4)
- SHROOM3 (shroom family member 3)
- DSG3 (desmoglein 3)
- GCC2 (GRIP and coiled-coil domain containing 2)
- SLMAP (sarcolemma associated protein)
- RPS27A (ribosomal protein S27a)
- CTNND1 (catenin delta 1)
- MED13L (mediator complex subunit 13L)
- RNF19A (ring finger protein 19A, RBR E3 ubiquitin protein ligase)
- NT5C2 (5'-nucleotidase, cytosolic II)
- EIF1 (eukaryotic translation initiation factor 1)
- PERP (p53 apoptosis effector related to PMP22)
- GPHN (gephyrin)
- NF1 (neurofibromin 1)
- PRRC2C (proline rich coiled-coil 2C)
- RIGI (RNA sensor RIG-I)
- RPS5 (ribosomal protein S5)
- RPLP1 (ribosomal protein lateral stalk subunit P1)
- UQCRB (ubiquinol-cytochrome c reductase binding protein)
- CCNG1 (cyclin G1)
- PDE8A (phosphodiesterase 8A)
